Organism: Rattus norvegicus
Source: Enrichr library TG GATES 2020
Set type: genes differentially expressed in rat or human cells and tissues after a compound
Resource: https://toxico.nibiohn.go.jp/english/

Genes (627):
2610008E11Rikl, Abca8a, Abcd1, Abhd1, Abhd16a, Abhd2, Abtb3, Acaa2, Acat1, Acbd6, Acer2, Acer3, Acot1, Acot12, Acot2, Acot3, Acot4, Acot7, Acyp1, Adam22, Adamts7, Adcy10, Adgrl2, Adgrv1, Adipor2,
Agtr1a, Aig1, Aimp2, Akap5, Akip1, Akr1c14, Aldh5a1, Alg1, Amn1, Angptl4, Ankrd24, Ankrd37, Anks4b, Aopep, Appbp2, Aqp8, Aqp9, Arap1, Arfgap2, Arhgap12, Arhgap24, Arhgap42, Arhgef19, Arl4a, Arl5a,
Arpc4, Arrdc3, Atad5, Atosa, Atp11c, Atrn, Avpr1a, B4galt1, B4galt5, Baz1a, Bbs2, Bcar1, Bche, Bcl3, Bcl6b, Bcl7b, Bdh1, Bloc1s4, Bmf, Brwd3, C10h17orf58, C13h2orf76, C1h9orf40, C1rl, C2cd2,
C2cd2l, C2h4orf46, Ca14, Cald1, Carhsp1, Casp12, Cav2, Cblb, Cbx1, Cbx5, Ccnd1, Cd24, Cd320, Cdc45, Cdca5l1, Cdh2, Cdip1, Cdk14, Cdt1, Cenpk, Cenpq, Cgn, Cgref1, Chac2, Chaf1a,
Chic1, Chlsn, Ciao2b, Cidea, Cipc, Cisd2, Cited2, Clcn3, Cldn25, Colq, Cnot1, Commd6, Coq10b, Coq8a, Cox17, Cpsf2, Cpt1a, Cpt1b, Cpt2, Crat, Crem, Crybg2, Cryz, Csnk2a1, Ctf1,
Cth, Cxcl12, Cyfip2, Cyp26a1, Cyp2a1, Cyp4a1, Cyp4a3, Cyp7a1, Cyp7b1, Cyp8b1, Czib, Dab1, Dab2, Dact2, Dbr1, Dcaf11, Ddhd1, Ddx17, Decr1, Decr2, Dedd, Depdc7, Dixdc1, Dlgap1, Dnph1,
Donson, Dph3, Dsg2, Dtd1, Dtl, Dtx4, Dusp7, Dyrk2, E2f1, Ech1, Eci1, Ednra, Eef1e1, Efna1, Efr3a, Egr1, Ehhadh, Eif2s3y, Eif5b, Elapor1, Elovl6, Emc6, Enpp1, Enpp2, Ero1b,
Erp44, Esrrg, Etnk2, Eva1a, Extl1, Faap20, Fabp12, Fam149a, Fam174c, Fam20c, Fam98b-ps1, Fbrsl1, Fbxo21, Fdx2, Fem1b, Fgf21, Fgfr2, Fitm2, Fmc1, Fmo5, Fndc3a, Fnip1, Frg1, Fxn, Fzr1,
G0s2, G6pc2, Gadd45b, Galnt2, Gar1, Gas6, Gbp7, Gckr, Gcnt2, Gde1, Gdf11, Gga2, Gins1, Gins4, GM14744, GM28035, Gmnn, Gpatch2, Gpatch4, Gpr19, Gprasp3, Gpsm2, Gpt2, Gsap, Gsta3,
Gtf2i, Gucd1, Gucy1b2, Gypc, H2ax, Hadhb, Hao2, Hdhd3, Heatr4, Hectd2, Hemk2, Hes6, Hgd, Higd1a, Hirip3, Hmgn2, Hnf1b, Hnrnpa3, Hnrnpll, Hnrnpm, Hsdl2, Hspa1a, Icam1, Id1, Id4,
Ift25, Igfals, Iglc1, Imp3, Inhba, Inmt, Insig2, Irgm2, Irx1, Islr, Itpr1, Itprid2, Jade1, Jarid2, Jcad, Jun, Junb, Kank1, Kat2b, Kat6b, Kcnj15, Kctd20, Kdm5b, Khnyn, Kif11,
Kif26b, Klf11, Kng2, Lama3, Lap3, Lasp1, Leprotl1, Lgals2, Lig3, Lims2, Lin7a, Lin9, Litaf, Lnx2, LOC100365089, LOC100911038, LOC100912002, LOC100912202, LOC100912606, LOC100912622, LOC102546784, LOC102547700, LOC102550606, LOC134484068, Lratd2,
Lrig1, Lrp3, Lrp5, Lrrc20, Lrrc8d, Lrrfip1, Lsm12, Lsm2, Lsm3, Ltn1, Lyrm2, Lyst, Mab21l3, Maff, Maged1, Magi3, Mapk9, Mbnl2, MCHM2, Mcm3, Mcm4, Mcm5, Mcm6, Mcm7, Mcrip2,
Med1, Med13l, Med30, Mettl23, Mgat2, Mgat4b, Mgll, Mgme1, Mgp, Mims2, Miox, Mllt10, Mlycd, Mmp19, Mpc2, Mpg, Mreg, Mrnip, Mrpl47, Mrpl57, Mrps33, Myo5b, N4bp2l1, Nabp1, NAT8F6,
Nceh1, Ndc1, Ndst1, Nek1, Net1, Neu2, Nfil3, Nfkbib, Nim1k, Nip7, Nkiras1, Nop58, Nr0b2, Nr1i3, Nr3c1, Nrg4, Nsd3, Nt5e, Ntng1, Nudt6, Nupr2, Oaf, Ocel1, Odc1, Orc6,
Osbpl11, Osgin2, Otub2, Oxld1, P2ry2, Pabir1, Pacsin3, Pak1ip1, Pank1, Papss2, Paqr7, Paqr8, Parp14, Pbk, Pcdh18, Pcdh20, Pcgf5, Pcna, Pdcl3, Pde4b, Pdk4, Pdp2, Pdxp, Pdzph1, Pex11a,
Pex39, Pex5, Pfdn4, Pi4k2b, Pkdcc, Plek2, Plin5, Plk2, Plpp2, Plxna2, Pmepa1, Pmm1, Pnkd, Pnpla8, Pole2, Polg2, Polr1d, Polr1f, Polr3k, Ppcs, Ppfibp2, Ppia, Ppil3, Ppm1k, Ppp1r3b,
Ppp2r2d, Ppp2r5a, Ppp2r5c, Prkab1, Prlr, Prr5, Prrc2c, Prss32, Psmc3ip, Psmd14, Psme4, Ptprf, Ptrh2, Qpct, Qsox2, Qtrt1, R3hdm2, Rab30, Rab3ip, Rabep1, Rad18, Rala, Ralgps2, Rangrf, Rapgef4,
Rarb, Rb1, Rbm27, Rbm4b, Rbm8a, Rcan1, Rcbtb1, Rdh14, Rdx, Retsat, Rfc4, Rin2, Riox1, Rnasel, Rnd2, Rnf141, Rnf144b, Rnf151, Rnf7, Rnls, Rpp25, Rps6kb1, Rrs1, RT1-Ba, Rtn4rl2,
Rtp3, S1pr1, Sall1, Saysd1, Sdr39u1, Sec22b, Sertad1, Sez6, Sfmbt2, Sfxn5, Sgms1, Sgpl1, Sh3bgrl2, Shf, Siglecf, Siva1, Slc12a3, Slc13a4, Slc17a3, Slc19a2, Slc22a5, Slc25a15, Slc25a20, Slc25a23, Slc25a33,
Slc25a42, Slc29a1, Slc2a9, Slc39a14, Slc3a1, Slc41a2, Slc4a4, Smad3, Smarca2, Smim11, Smim26, Smim8, Smoc1, Snrnp25, Snx10, Snx24, Xdh, Sorl1, Spata13, Spmip11, Srgap2, Srrm2, Ssx2ip, St3gal1, Stac3,
Stambpl1, Stard13, Stk24, Stk35, Stk4, Sub1, Sync, Sys1, Tbc1d31, Tcea3, Them7, Thrsp, Timm10b, Timm9, Tm9sf3, Tma16, Tmcc3, Tmem106b, Tmem120a, Tmem128, Tmem14c, TMEM167, Tmem185b, Tmem234, Tmem252,
Tmem258, Tmem47, Tmem50b, Tmem82, Tmt1b, Tnfrsf11b, Tnfrsf12a, Tnik, Togaram1, Tom1l2, Tor1aip1, Tor1aip2, Trhde, Trib3, Trim2, Trim47, Trip12, Trmt6, Trmt61a, Trpc2, Trpm7, Tsc22d1, Tsc22d2, Tspyl4, Tstd1,
Ttc7a, Tut1, Txnip, Ubap1l, Ube2b, Ube2c, Ube2s, Ube2t, Ube3al1, Ugdh, Ugp2, Ugt2b34, Uqcc2, Urad, Usp2, Usp32, Usp9x, Vcf2, Vnn1, Vps13c, Wbp4, Wee1, Wfdc3, Whamm, Wsb1,
Xiap, Xpnpep2, Xrn1, Yaf2, Ypel2, Ythdf2, Zc3h11a, Zc3h8, Zcchc24, Zcrb1, Zfand2a, Zfas1, Zfc3h1, Zfp266, Zfp267, Zfp367, Zfp385b, Zfp395, Zfp518b, Zfp697, Zfp770, Zmym4, Zng1a, Znhit3, Znrf2,
Zswim7, Zyg11b

Gene list: 9hr gemfibrozil
